Set: Baf Yields Intra-Complex Lethalities GSE108388 12
Species: Homo sapiens
Database: Enrichr library RNAseq Automatic GEO Signatures Human
Study: GSE108388
Set type: genes differentially expressed between conditions of a GEO RNA-seq study

Up-regulated or higher (250):
MAML2, FUCA2, ITM2B, ENPP1, TOMM7, GABRP, TMEM47, ADA2, XK, PTPN13, CGN, SEMA3C, PAM, GREB1, PINK1, GCNT1, TRIM24, VSTM2L, SPARC, TFAP2A, STEAP3, SPSB4, NALF2, TRIM71, VEGFC,
QPCT, TSPAN15, SLC19A3, RTL8A, RAB11FIP4, CPLX1, KRT8, RCOR2, RAB31, HECTD2, CACNA2D2, IGSF11, POU4F1, LRRK1, PIGS, HINT3, VXN, PLA2G4A, GALNT6, ESRRG, EYA1, ZNF783, COL3A1, DNAJC15, SCN8A,
CDIN1, LDLRAD3, GALNT13, SLC17A5, MYRF, CHN1, GLB1L3, CACNA2D3, NTN4, SH3BGRL2, FA2H, HADHA, RPRM, NELL1, LIN28A, LRRC31, CRABP2, NES, ROBO2, KCTD8, PRKCQ, TCEAL9, FBXL7, MFAP3L, AC016577.1,
VWA1, STEAP1, PTPN21, NINL, CAMK2D, CD24, SEZ6L2, ZDHHC22, FCGRT, EPHA10, NRG1, SNX19, CDK14, SIPA1L2, LRRN3, MLLT3, TUNAR, TBCA, LUZP2, MFAP2, CCPG1, CUX2, E2F5, QPRT, RPS6KA6,
PLXND1, CDH2, PLAAT3, EPHA7, FN1, CPVL, TUBA1A, SLC35F1, NR2F1, ENO2, GABRA5, TLN2, NOTCH3, PMP22, WDR17, EN1, DEPTOR, RASGEF1A, GAB2, GALNT11, KCTD11, ACOT11, PNMA2, KANK1, ETS1,
MMP24, LIN28B, CACNG7, BTF3L4, RBM20, JPH3, CYBB, CELSR3, SLC16A9, PLPP1, CNRIP1, ADAMTSL4, TNIK, RGS20, WASF1, KDM1B, WDR41, NEXN, SLC4A2, CLCN5, TMSB4X, IGDCC4, RNF24, SLC4A8, FADS1,
NEUROG2, PNMA6A, PDCL3P4, PREX2, FOXD3, SLITRK2, PRLR, DOCK4, HOXD13, GPR19, ERMP1, APOE, ABCA5, SHROOM3, PPP1R13L, MANEAL, BCL9L, TAX1BP1, ASRGL1, MX1, AP000769.1, DMAC1, PCDHB2, AK4, SERPINB9,
LGR4, REEP1, IGDCC3, CNR1, RCBTB1, PTPRU, HSD17B14, PHC1, MAPK8IP2, HMGA2, BCHE, NDST4, SEMA6D, DCPH1, SLITRK1, SPAST, SLC44A5, IL1RAP, PPP2R2B, DTNA, DENND2A, SH3KBP1, RAB34, PRR16, ALDH1A3,
FOXP2, PDE5A, SCN9A, GPM6A, ANK3, TSSC2, SLC8A1, CEMIP2, VLDLR, SLCO5A1, SYT7, NUDCD2, MYEF2, TSPAN5, LIMCH1, GABRD, CRACD, MAP2, TBC1D23, SLC12A3, BMP7, NKX2-1, STRA6, DPY30, PLCXD1,
ELOVL6, CHI3L2, POLR3G, MITF, DMRTA1, TSPAN18, ACSL3, ST6GAL1, GSTM3, NTN3, XPR1, DAAM1, YIPF4, IGF2BP2, MYOM1, SLC27A2, TMUB1, PDGFRA, IGF2BP1, SLC30A6, GABRB3, HRK, CCDC33, RAC3, ELMOD1

Down-regulated or lower (250):
PRDX2, FAM124B, GALNT5, BST1, DTX3L, CKMT1A, NLRC5, EMILIN3, TAFA4, TRANK1, NRCAM, ATAD3A, LGI2, ERAP2, NEXMIF, FZD10, DKK3, BEX5, ESRP1, NID2, DDX24, IRF8, ACTG2, COL11A1, PLPPR5,
GLYATL2, STAG1, GPX7, TRPC4, MME, DSP, ALCAM, WIPF3, SLC43A3, RYR2, TRIM38, TRIM44, PLAAT5, CCN3, ADAMTS12, B2M, ZNF275, BEND5, PARP9, ABCB1, LAMA2, ACBD7, HLA-A, TRHDE, SLITRK5,
GPT2, UCP1, ODC1, TIMP3, NPNT, GASK1A, MAP1A, HOXC10, CRYGD, OAS3, IRAK3, IFITM1, HLA-B, DCHS1, PXDN, MT1F, NKX3-1, TSPAN3, FXYD6, RTL8B, DCLK1, SP110, IGSF1, GLP1R, DBI,
SLC2A5, ARMH4, DUSP26, SLIT3, PNPLA8, CDHR1, SHISAL1, CA8, AHR, RAB38, COL4A4, ARHGEF6, INA, KCTD12, HCLS1, EPDR1, SLC27A6, MFF, DMRT3, TCEAL8, ERMN, STAC, EFS, THSD7B, PRRX1,
ABTB2, FLT4, STX18, ARHGAP6, MT1M, SCD5, HLA-C, PDE10A, PPP1R1A, EHD3, CKMT1B, NR5A2, CTSC, CD302, SUSD5, MT1E, ZNF704, HOXB9, ITPRIPL1, CHST15, PRICKLE1, EFR3B, BDH1, FHIT, MAN1C1,
UNC79, LIN7A, DGKA, NRIP1, CHRDL1, ATP2A3, TUBA4A, ARHGEF34P, SYK, POF1B, ZDHHC15, DUSP2, PLXDC2, HOOK1, KLHL29, NEDD4L, SOX8, RP13-582O9.6, ABTB3, PAX6, SLIT2, DCHS2, ZIC2, ITM2C, CCKBR,
ZNF385D, B4GALNT3, CEP78, NRROS, CRLF1, AACS, SEPTIN3, GPX3, CNTNAP2, SLC25A48, SFRP1, PDE1B, TAFA5, APOBEC3C, GPD2, COL5A2, FRMD4B, FAM111A, CXCL16, CDK2AP1, GRIA2, LPL, TCEAL3, BAG1, SULF2,
ANK1, SOCS2, CPE, WNT3, VCAN, SOX21, CHMP4C, SGCD, NSG1, ZNF660, PGM5, MOBP, CYP1B1, LAMA3, NFIX, CPXM1, PRXL2A, HTRA3, NRXN2, AKR1C1, KCNK2, PALM2AKAP2, SLC1A6, PTPRN2, ALDH5A1,
CELF2, PFKFB3, IAH1, PNP, KLHL15, PARP12, MICAL2, PGR, CERS2, RNASEL, IL12RB2, FAM131B, SOAT1, DPP4, LEF1, TENT5A, GRID1, DOC2B, OLFM3, NRIP3, IDH3A, CRABP1, ALDH1A2, PTPN3, NAP1L2,
ATP10D, CLIC4, CMPK2, AUTS2, ZNF711, NDC80, KCNE3, FBXO17, CAMK2N1, SPOCK3, TRO, COL4A3, CSRP1, KCNK1, HSPG2, SLC6A8, ARHGEF5, MID2, DLC1, C3orf70, FASTKD2, ZNF841, CYYR1, ATP8A2, CCND2
